# SLC35F5

Organism: Homo sapiens
Source: CM4AI KOLF21J CRISPRi Gene Perturbation Atlas, Harmonizome

Up-regulated genes (215):
DRD2, PLA2G2C, OR51Q1, RPP25, LCP1, FAIM2, MAS1, NKX2-6, SRSF5, DMTF1, P2RX4, PLEK2, PHTF1, ZNF335, PATE4, CCDC28B, FAM171B, LAPTM5, GMFG, TM4SF19, BHMT2, SELL, TMPRSS7, CCDC198, SLC22A11,
SLC26A4, CASP4, PTCHD1, HMX3, PCDHA3, EDAR, CYP2C18, TMEM82, CRYAB, HNF1A, ARX, ICAM2, ELMO1, MAGEA4, XKR3, DYNC1LI2, CLDN22, ZNF843, LRIG1, DVL3, C1QTNF9, SLC25A41, SLC13A1, FKBP1C, DRD5,
EMC9, ART1, APOA2, ACE2, CRCP, IL1B, SSMEM1, CTXN2, RAB2A, DMRTC1, RSL1D1, SLC39A2, SLC5A7, TMEM212, PADI1, NXNL1, ID3, CHRD, PNLIP, CHKA, KLF17, GOLGA8B, SLC22A13, PRR15L, CXorf65,
EZHIP, ASGR2, HRCT1, GEN1, TNFSF14, RBMS2, TFAP2D, CORO6, LYL1, AANAT, GIP, DBX2, GLIPR1L2, LIPJ, VTN, OPRK1, SUMF1, LRRC72, SIX4, SLC35B2, SERPINB12, CNGB1, LRRN4, PCDHGA2, PSCA,
HAS1, TCEA3, GLRB, RGPD2, CXCL16, CLDN24, GPR151, SPACA9, TLE6, LOC124903372, NEK2, FAM86B2, MORC1, GJB3, CERKL, SENP6, PTGS1, PPP1R12A, LRRC49, VAX1, FRMD5, PCK2, ADRB3, DIRAS2, PLAAT2,
OR1L3, RAB35, SOAT1, IL17B, DCLK2, RTBDN, IFNL4, PMCH, HEATR9, ATOH1, CPB1, PARVG, CCDC197, CFHR3, ERICH4, SMIM29, RHEX, KIF2C, LY6S, STPG3, RPS5, C13orf46, SLC7A4, PNLIPRP2, CEACAM5,
FRK, STOML3, NCAPH, RIN1, EGR4, CCDC27, LSM10, QRFP, GABRD, CHD3, RGS11, AVPR1B, ZDHHC24, CFAP97D1, GPD1, SERPINI2, SLC7A9, EBF4, TMEM132D, BTRC, SPTY2D1, ANKRD23, NFKBIB, DYDC1, SLC17A8,
COQ9, ELOA2, RHCG, MSLN, ANKRD65, STX16, IFNL2, EIF1AX, TREM1, GALR2, ACSF3, SMYD4, ZBTB2, TMEM237, ARMCX5-GPRASP2, RFX4, POPDC2, LRTM3, CST9L, SPACA3, DNAJC27, SNTN, BOLA2, TAS2R43, ZMYND15,
CD14, BTNL9, ARHGAP6, AQP6, ITLN2, AJAP1, FRG2C, LPA, MS4A5, FAM177B, CNTNAP3C, SPRR2F, HDGF, CCL26, SLC25A20
